Organism: Homo sapiens
Source: Harmonizome dataset CM4AI KOLF21J CRISPRi Gene Perturbation Atlas
Set type: gene perturbation
Association: gene-gene perturbation associations by differential expression of gene A following perturbation of gene B
Measurement: gene expression by RNA-seq

Increased expression (223):
BTNL9, TMEM156, ITGB3, DQX1, SHCBP1L, NFAM1, CER1, DNASE2B, LRTM3, GJB5, EPPIN, EMP1, GABRR1, PTPRH, PCDHA3, CAMP, IGFL2, GATA1, IDI2, GGN, IRX3, ACOT12, MS4A12, IFITM10, SULT2A1,
PCDHGA12, SPAG8, RNASE6, RASSF10, MGAM2, CYP4B1, GNAT3, WFDC13, SLC26A9, MS4A4A, ASB15, LRRC14B, GAD2, ATOH7, TAS2R10, BFSP2, MISP, ACVRL1, OR51L1, ADH6, SPRR1B, TRIM74, SERPINE1, PRG2, UBE2NL,
SIGLEC7, OR56A5, ZNF41, OR4F17, NR3C1, ESM1, SPEM1, FMOD, ASB5, RDH8, TSPAN1, GPR37L1, LY6K, GATA3, UNC93A, TMEM275, OR1R1, SPMIP10, MYMK, GLYATL1B, CFAP299, MAJIN, JAML, PLAAT2, GATA5,
UGT2A1, OOSP1, CCDC13, ARL5C, FOXD1, FPR1, SLC22A11, ASB11, MS4A6E, HABP2, TRIM60, GHSR, PGA5, C6, CDSN, TCF23, FAM186A, OR2L2, RSPH14, SCRT1, CSRP3, KLK15, KRTAP5-10, PRF1, TBPL2,
ERMN, KRT15, THBD, CD28, SMYD1, OR1B1, RGS4, DBX2, PTGDR, LRRC25, FAM25G, EPO, CFI, NT5C1B, OTOP1, CATIP, VWA7, EGR3, MUC17, MUC13, PCDHGA7, FAM135B, ODF1, SLC17A8, NPBWR1,
AMN, CPA2, SPINK9, IL21R, GLOD5, FGF16, C1orf105, ANXA1, TXK, SLC38A11, DKK1, MMP12, PCDHAC2, PPP1R27, CCNA1, OR51I2, FOXG1, WNT10B, NRGN, KCNA1, IFNE, MSLN, GPBAR1, COL22A1, MSMP,
AREG, APOL6, EOMES, DCST1, RHAG, ZC3H11B, WNT6, ANKRD2, NLRP8, PRSS22, LGALS9, PIWIL3, PRR11, PIMREG, HTR7, RPS10, POP4, KRCC1, ERVV-2, TRIM3, PLA2G4A, OVOL1, FILIP1, SLC12A4, ANKRD12,
BLTP2, PRKAG2, TBC1D26, GUCY2F, LAMA5, MED12L, NDUFB9, PSMD14, ANKRD26, SORL1, SNAPC5, MB, ZNF253, MGLL, SH3BP2, FAM149B1, HEY1, DAW1, BTN1A1, SCNN1G, PNPLA4, BACE1, TUFT1, AFTPH, ARID5A,
NAPSA, BICRA, TEX46, PDE1B, OR56A3, TP63, EGFLAM, CCDC90B, CENPU, SCFD1, DYNC2I1, ACADSB, TNFRSF12A, MAPK8, ENTPD5, SELENOM, RGPD6, PGGT1B, NPTX1, PACC1, BEND7, DNAH6, HINFP

Decreased expression (126):
CD53, CELA2B, MLIP, PLK5, KYNU, LRRC61, MMP20, CCL5, GPR37, NWD1, SLC10A6, HIGD1C, RAG1, GIPC3, RGPD4, MLN, LTB, POMC, IZUMO1, FAM3D, ZNF98, GAPDHS, PROKR1, NPPC, USP27X,
RUNX3, EXOC3L1, CFAP99, TEX53, BIN2, CCDC9B, MORN5, TMEM35A, LDLRAD2, CD8B, SQOR, TMED6, MAMLD1, ZMYND12, TMEM86B, ACO1, SLC35E2B, MRPL53, ZIC1, RPL37, TENT5C, TSTD1, COL12A1, SET, LDLRAP1,
MMP24, SNX16, AACS, PNMA8C, TRPC6, CACNA1F, KCNG2, FMO1, ETV2, VENTX, NME3, TENT5B, RTL10, EWSR1, SCARF1, CETN2, ACRV1, STK39, PLPPR4, DIPK1A, SIX1, LGALS7B, RUSC2, SNAPC2, B3GNT4,
SLC2A13, ZYG11B, RAB11FIP2, MST1R, ADAM8, STUB1, PPP1R14B, ZNF451, GINS4, ELFN2, MUC16, ATG4A, INHBE, IGFBP4, DGKB, SULT1A1, GNAL, IRS2, GOSR1, RNF181, CCDC91, CDKN2AIP, DUSP5, CCDC25, BTBD1,
RIN2, HSPBP1, PTPA, PGLS, ETFDH, SENP6, MEIOC, ZFP36, PPP1R11, ABI1, CYB5A, C7orf25, ACHE, VPS72, PAK2, FCHSD2, RPL26, SYT2, TEX30, BRF2, PHC2, SPDYE5, SDK1, MAPRE2, TTC7A,
NF1

Gene list: UFSP2
UFM1-specific peptidase 2. Like ubiquitin (see MIM 191339), ubiquitin-fold modifier-1 (UFM1; MIM 610553) must be processed by a protease before it can conjugate with its target proteins. UFSP2 is a thiol protease that specifically processes the C terminus of UFM1 (Kang et al., 2007 [PubMed 17182609]).[supplied by OMIM, Oct 2009] (NCBI Entrez Gene Database, 55325)
